CPC003 HCC515 24H-diflorasone diacetate-10.0
Homo sapiens, Enrichr library LINCS L1000 Chem Pert

Set type: genes differentially expressed after treatment with a drug or compound
Resource: https://clue.io/

Up-regulated or higher (61):
- ABHD2 (abhydrolase domain containing 2, acylglycerol lipase)
- ADRA1A (adrenoceptor alpha 1A)
- AGO2 (argonaute RISC catalytic component 2)
- AKAP1 (A-kinase anchoring protein 1)
- ANP32A (acidic nuclear phosphoprotein 32 family member A)
- ANXA7 (annexin A7)
- APOBEC3A (apolipoprotein B mRNA editing enzyme catalytic subunit 3A)
- APOBEC3B (apolipoprotein B mRNA editing enzyme catalytic subunit 3B)
- ARFIP1 (ARF interacting protein 1)
- ASB4 (ankyrin repeat and SOCS box containing 4)
- ASGR2 (asialoglycoprotein receptor 2)
- ATXN10 (ataxin 10)
- AURKA (aurora kinase A)
- BCL6 (BCL6 transcription repressor)
- BRCA2 (BRCA2 DNA repair associated)
- BTBD2 (BTB domain containing 2)
- BTF3P11 (basic transcription factor 3 pseudogene 11)
- BUB1 (BUB1 mitotic checkpoint serine/threonine kinase)
- CERS4 (ceramide synthase 4)
- CLSTN3 (calsyntenin 3)
- CYP1A2 (cytochrome P450 family 1 subfamily A member 2)
- DNAJA2 (DnaJ heat shock protein family (Hsp40) member A2)
- EDA (ectodysplasin A)
- EPB41L3 (erythrocyte membrane protein band 4.1 like 3)
- ESR1 (estrogen receptor 1)
- GHRHR (growth hormone releasing hormone receptor)
- GTF2H2B (general transcription factor IIH subunit 2B (pseudogene))
- GTPBP8 (GTP binding protein 8)
- IFT81 (intraflagellar transport 81)
- IL16 (interleukin 16)
- IQSEC3 (IQ motif and Sec7 domain ArfGEF 3)
- KAZN (kazrin, periplakin interacting protein)
- KHSRP (KH-type splicing regulatory protein)
- LEPR (leptin receptor)
- LGI1 (leucine rich glioma inactivated 1)
- LHCGR (luteinizing hormone/choriogonadotropin receptor)
- MAP7D1 (MAP7 domain containing 1)
- NGB (neuroglobin)
- NPHP4 (nephrocystin 4)
- NRF1 (nuclear respiratory factor 1)
- OPA1 (OPA1 mitochondrial dynamin like GTPase)
- OR10J1 (olfactory receptor family 10 subfamily J member 1)
- PDIA5 (protein disulfide isomerase family A member 5)
- PIGV (phosphatidylinositol glycan anchor biosynthesis class V)
- POLR2E (RNA polymerase II, I and III subunit E)
- RAD50 (RAD50 double strand break repair protein)
- RAP1GAP (RAP1 GTPase activating protein)
- RASGRF1 (Ras protein specific guanine nucleotide releasing factor 1)
- RIPOR1 (RHO family interacting cell polarization regulator 1)
- SMNDC1 (survival motor neuron domain containing 1)
- TAF4 (TATA-box binding protein associated factor 4)
- TMEM231 (transmembrane protein 231)
- TRIM13 (tripartite motif containing 13)
- WIPF2 (WAS/WASL interacting protein family member 2)
- WNT7A (Wnt family member 7A)
- WSB2 (WD repeat and SOCS box containing 2)
- ZNF783 (zinc finger protein 783)
- ZNF787 (zinc finger protein 787)
- ZNF79 (zinc finger protein 79)
- ZNHIT2 (zinc finger HIT-type containing 2)
- ZNHIT3 (zinc finger HIT-type containing 3)

Down-regulated or lower (63):
ADCY2, TRAPPC6A, CREB1, PXN, NFATC4, NRG1, TFDP1, PROS1, ADCK2, COL11A1, NR3C1, ZMIZ1, ABCA5, CD47, CARMIL1, GPR161, APOC1, GABRA4, RAC2, BCLAF1, COL10A1, CPNE6, NOSIP, FUBP1, ARHGEF6,
PTPN21, CHPF2, CLDN7, HNRNPAB, DOCK5, DAXX, FDFT1, CA14, XBP1, SLC37A4, AKR1B1, PEA15, F3, CHRNA4, PTPN1, CALY, CYP3A43, CMAS, EIF5A2, CLEC11A, ALX3, GPRASP3, FAM149B1, EHMT1, ARID1A,
PRAF2, FOLH1, CLEC4M, BABAM2, ULK2, CDH17, ACSBG1, PIGB, TCERG1, TFAP2A, RECK, LYRM1, GRM1
